Gene list: AC-00-BR21_0.1uM
Species: Homo sapiens
Database: Harmonizome dataset NIBR DRUG-seq U2OS MoA Box Gene Expression Profiles
Description: Dose=0.1uM (Novartis)
Set type: drug perturbation
Association: gene-drug perturbation associations by differential expression of gene following drug perturbation
Measurement: gene expression by RNA-seq

Increased expression (12):
DRC7 POLR2L TMEM258 ATP5MF RPS17 FAU ROMO1 RPL36 RPS12 ELOB TMSB10 UQCR10

Decreased expression (10):
- CAPN15 (calpain 15)
- BBC3 (BCL2 binding component 3)
- SNAPC2 (small nuclear RNA activating complex polypeptide 2)
- PHRF1 (PHD and ring finger domains 1)
- KHNYN (KH and NYN domain containing)
- SRXN1 (sulfiredoxin 1)
- CLIP1 (CAP-Gly domain containing linker protein 1)
- ARF1 (ARF GTPase 1)
- SLC29A4 (solute carrier family 29 member 4)
- RTL10 (retrotransposon Gag like 10)
